Gene set: NOTCH1
Organism: Homo sapiens
Source: Harmonizome dataset LINCS L1000 CMAP CRISPR Knockout Consensus Signatures
Set type: gene perturbation
Association: gene-gene associations by differential expression of gene A following perturbation of gene B
Measurement: gene expression by L1000 assay
notch 1. This gene encodes a member of the Notch family. Members of this Type 1 transmembrane protein family share structural characteristics including an extracellular domain consisting of multiple epidermal growth factor-like (EGF) repeats, and an intracellular domain consisting of multiple, different domain types. Notch family members play a role in a variety of developmental processes by controlling cell fate decisions. The Notch signaling network is an evolutionarily conserved intercellular signaling pathway which regulates interactions between physically adjacent cells. In Drosophilia, notch interaction with its cell-bound ligands (delta, serrate) establishes an intercellular signaling pathway that plays a key role in development. Homologues of the notch-ligands have also been identified in human, but precise interactions between these ligands and the human notch homologues remain to be determined. This protein is cleaved in the trans-Golgi network, and presented on the cell surface as a heterodimer. This protein functions as a receptor for membrane bound ligands, and may play multiple roles during development. [provided by RefSeq, Jul 2008] (NCBI Entrez Gene Database, 4851)
Link: https://ncbi.nlm.nih.gov/gene/4851

Increased expression (250):
S100A8 SCGB2A1 LTF HOPX S100A9 PERP CCL5 LCN2 CST7 CSTA S100A7 CLIC3 CRIP1 NXN SLC25A6 MKNK1 TMSB15A S100A14 KRT7 SFRP1 CALML5 DSP SLPI PCNA EZR
EPCAM WFDC2 PI3 OXA1L MSLN UCHL1 GSTP1 IL32 FSD1 CCNF ANXA3 DEFB1 PDGFA PRKAR2B CCL4 S100A12 AK4 GAL PDZK1IP1 TRIM16 GZMA GNLY KRT6A VLDLR KRT5
PROM1 SLC47A1 CAMP NUPR1 FTH1 MUC16 FXYD3 MMP11 XCL1 GAPDH KRT16 ELANE ALDH3A2 CDH3 DEGS1 HOXB2 SERPINB2 CLEC11A EYA2 TFAP2C GCH1 S100P TMEM45A GYPC PLAAT3
MGST3 NVL NPIPB3 PPL NIT2 TRIM29 CTSV C1S MXRA7 MUC5B CCDC85B NKG7 NDUFA3 PXDN ME1 VPREB1 SLC1A1 AHNAK2 GSDME IFI27 IDO1 PCOLCE2 ATP6V0E2 ARG1 GABRP
HEBP2 SERPINB5 MS4A3 KDELR3 NQO1 SPRR1B ITGAM CDC45 TAX1BP3 HOXB7 AMDHD2 TNFSF10 ZNF185 GPX1 PIR PAK6 H2AC25 P4HB RAB25 CST6 SLC4A4 CD48 IKBKE KRT8 SCGB1D2
DYNLT1 MDK GREM1 CD69 CSRP2 SLC2A3 SUGCT USP18 FGF13 SORBS2 CLDN10 STK10 HP IMPA2 RRAS2 LUM TNFSF9 GLRX5 MICAL1 CDC20 HSP90B2P FOLR1 DEFA4 TADA2A ST6GALNAC2
SERPINA1 CDH1 CXCR4 HMGB3 SOSTDC1 MCUB GALNT3 MRPL12 SLC6A8 LYPD3 CDK2AP2 DTX4 GSTT1 FGF9 CDS1 QPCT RAB38 ECHDC3 GOLGA8H ANO10 MTARC1 SDF2L1 AKR7A2 RPS5 RAB3B
GYG1 VAMP8 MYCL ATP10A PTTG1 CD53 OCRL PPIE HERC5 COCH ASRGL1 ANO1 SOCS1 NDUFB1 KLK8 TACSTD2 RPS27L KRT6B SHROOM2 TSPAN1 SEM1 FGFR1 RGCC BPI EVL
BIK CENPU ALDH1A1 MZT2A STXBP6 COX7A2L CDSN SFN CITED2 SMARCD3 KCNJ16 NDN SPRR1A COL1A2 NME4 ARPC1B CD52 COG7 SCNN1A PIP5K1B INAVA UGP2 MUC5AC TRAF3IP2 DNM1L
CD74 LSM1 ATP5MF DCXR MOSPD1 PGAP4 ARPC1A GINS2 EDN3 CXCL9 ERLIN2 WFDC1 ARHGEF10 BSPRY CALML3 MSMB PCYT2 POP4 POLR2L ATP6V1D ACAA2 DERA FZD1 LCP2 DHCR7

Decreased expression (250):
TFPI, TSPAN7, SPINK1, CTSZ, PCDH9, HEY1, NOTCH1, NUP85, RAD23B, PDGFD, DHRS2, TNC, EREG, PPP1R3C, CAB39, HNRNPA0, MEN1, AQP1, ZMIZ1, SELENOP, EMP1, RGS5, BEX1, APOLD1, SIRT3,
IGFBP4, CPE, RNPS1, PKIA, QKI, RTN2, ZW10, THBS4, NELL1, PLCB1, NRIP1, SLC12A2, NTRK2, TGFBR2, OLFM1, VWF, ACKR1, SPRY2, H1-0, LTBP1, GPC3, NOTCH3, MECOM, CPA3, RASA4,
EXT1, ABAT, GATA2, TGFB2, FABP1, RTN4, CNPY3, SRC, NBPF10, PCSK1, MAN2A1, ATP1A2, DMAC2L, A2M, ADGRG6, BAX, CXCL14, GARRE1, TAF15, ZHX2, FKBP10, TMT1A, GPSM2, GATAD2A, ITGA6,
ADORA2B, ELK3, LEFTY1, LMNB1, ZBTB18, PLA2G2A, EIF5, LCP1, PRR7, DYNLL1, MMP7, GNG11, TSC22D1, PCP4, HEY2, PCDH17, CCN2, ZBTB10, AREG, CDK17, PF4, TGFBI, OLFML2B, EPHB2, PIEZO2,
EDNRB, MCTP1, TNNI2, ZNF804A, SCARB2, BRD4, DST, SYBU, RXRA, ZBTB16, S1PR1, COL14A1, SNX11, MYBPC1, CAV1, TFPI2, PLVAP, UBR5, SLN, ATP1A1, ADGRF5, IKZF1, CAST, CHGB, EXOSC4,
SNX7, MAFB, CD1E, IGFBP5, AP1S1, IL6ST, IGFBP1, NPC1, TM4SF1, TPM4, MAP4K4, TBC1D9B, LPIN2, DCBLD2, SCRG1, NEAT1, PAN2, PBX2P1, IGF2BP3, ATP2A2, APH1A, ENPP2, THBD, CXCL3, KYNU,
SRRM2, DDX21, TAOK3, MAOA, DEK, MMP14, RHOBTB3, TMEM158, MYL2, AOPEP, GBP2, ARHGAP29, GLUL, FAM131A, THY1, TLR4, EMC2, TCF7, MAN1A1, DNAJC12, CD93, TNNC2, BRD2, MMP3, THSD7A,
SPARCL1, NR3C1, ACTA1, PLAT, ENO3, KCTD12, TBC1D31, UBE2H, PID1, VEGFA, ARMCX3, CALCRL, GIMAP6, GRB14, DNMBP, TIMP3, MYOT, ATXN2, CAVIN2, SACS, GLS, DUSP6, GASK1B, SELP, EIF3J,
EGR2, CNN3, CANX, GPRC5B, ETS2, DPYD, TMED5, CTNND2, MEF2C, MRTFB, TRIO, ATAD2, EGR1, BTG1, RAI14, HOXD1, ZBTB35, PRSS3, UBA2, FYB1, SEMA5A, AGO2, JAG1, FNBP1, MYH2,
MYC, SNX13, RABGAP1, AFG2B, BAG3, ETS1, BCL6, XPNPEP1, STAT6, ATP6V1C1, MARCKS, CDC5L, CX3CR1, EIF4G1, JAKMIP2, LYPD1, MTUS1, NUP153, IARS1, IRS1, INPP5A, ID1, GLIPR1, DLST, SPAG9
